Set: Albuterol Airway (Smooth muscle) GSE58434
Species: Homo sapiens
Database: Enrichr library RNA-Seq Disease Gene and Drug Signatures from GEO
Study: GSE58434
Set type: genes differentially expressed between conditions of a GEO RNA-seq study
Resource: http://www.ncbi.nlm.nih.gov/geo/

Up-regulated or higher (757):
AARS1, ABCA1, ABCA6, ABCA8, ABCC1, ABCC4, ABI3BP, ABL1, ABLIM3, AC010970, ACADVL, ACSL3, ACSL4, ADAM33, ADAM9, ADAMTS1, ADAMTS8, ADD3, ADGRA3, ADGRD1, ADGRL2, ADH1B, AGPAT1, AHNAK, AHR,
AIDA, AKR1C1, AKR1C2, AKR1C3, ALDH2, ALDH3A2, ALDOA, ANGPT1, ANK2, ANO10, ANPEP, ANTXR1, ANTXR2, AOX1, AP000769, APCDD1, ARHGAP28, ARHGEF2, ARL6IP5, ARLN, ARMCX3, ASAH1, ASPH, ATP1A1, ATP1B3,
ATP5F1A, ATP5F1B, ATP6AP2, AVPI1, AZI2, AZIN1, B2M, B4GALT1, BAG6, BASP1, BDKRB2, BGN, BNC2, BNIP3L, BSG, BTG1, BZW1, C14orf132, C1orf21, C1QTNF1, C5orf24, C6orf89, CA12, CACNB3, CALU,
CAMK2D, CAPRIN1, CAPZA1, CAT, CCBE1, CCDC50, CCND2, CCND3, CCNG1, CCNI, CCNL2, CD164, CD248, CD276, CD46, CD55, CD59, CD63, CD81, CDC25B, CDC37, CDC50A, CDK2AP1, CEBPB, CEBPD,
CENPB, CERCAM, CERS2, CES1, CFH, CHD3, CHD4, CHN1, CHURC1, CIBAR1, CKAP4, CLDN11, CLDN23, CLEC3B, CLK1, CLMP, CLSTN1, CLTC, CMPK1, CMTM6, CNBP, CNOT12, COL14A1, COL18A1, COL1A2,
COL3A1, COL4A1, COL4A2, COL5A1, COL5A2, COL6A3, COL8A1, COLEC12, COPA, COPB1, COPB2, COPS2, CPE, CRABP2, CREB3L2, CREG1, CRISPLD2, CRLF1, CRTAP, CRYBG3, CSDE1, CSRP1, CTSA, CTSB, CTSC,
CTSD, CTSL, CUL4B, CXCL12, CYGB, CYP1B1, DAP, DCN, DDIT3, DDIT4, DDR2, DDX17, DDX24, DDX5, DDX6, DENND2A, DKK3, DLST, DNAJA1, DPYSL3, DSEL, DST, DYNC1H1, DYNC1LI2, ECE1,
ECM1, EDIL3, EEF1A1, EEF1B2, EEF1D, EEF1G, EEF2, EFEMP1, EFEMP2, EHBP1, EHD2, EID1, EIF3CL, EIF3E, EIF3L, EIF4A2, EIF4B, EIF4G2, EIF5, ELL2, ELOVL5, EMILIN1, EMILIN2, ENG, EPHB4,
EPN1, ERGIC3, EXTL2, FADS1, FADS2, FAM107B, FAM114A1, FAM171B, FAM20C, FAM8A1, FAP, FAT1, FAXDC2, FBLN1, FBLN2, FBLN5, FBN1, FGF7, FGFR1, FHL2, FIBIN, FILIP1L, FKBP10, FKBP1A, FKBP7,
FKBP8, FLNC, FLRT2, FMOD, FNDC3A, FNDC3B, FOXF2, FSCN1, FSTL1, FTL, FUCA2, FUT8, FZD1, G6PD, GAA, GABARAP, GALNT12, GALNT15, GALNT2, GANAB, GAPDH, GAS1, GASK1B, GBP1, GDI2,
GEM, GLDN, GLG1, GLIPR1, GNAS, GNG11, GNS, GPI, GPNMB, GPR176, GPSM1, GPX8, GRN, GSTP1, GTF2I, GTF2IP1, GTF2IP4, H3-3A, H6PD, HADHB, HAPLN1, HBP1, HDLBP, HEATR5A, HECTD1,
HEPH, HEXA, HEXB, HGF, HIF1A, HLA-A, HLA-C, HMGB1, HMGN1, HMOX1, HNRNPA1, HS6ST1, HSP90B1, HTRA1, HTRA3, HUWE1, ID3, IDH1, IFI16, IGF1, IGF2R, IGFBP3, IGFBP4, IGFBP5, IGFBP7,
IGSF10, IL1R1, IL33, IL6ST, INPPL1, IRS1, ITGA4, ITGA5, ITGAV, ITGB1, ITGB1BP1, ITGB5, ITIH5, ITM2B, ITM2C, ITPR1, ITPRID2, JUN, KANK2, KCTD12, KCTD3, KDELR1, KDELR2, KDELR3, KDM5B,
KIF1C, KIFAP3, KITLG, KLHL13, KLHL24, KREMEN1, KTN1, LAMB1, LAMB2, LAPTM4A, LDHA, LEPROT, LGALS3, LGALS3BP, LHFPL2, LITAF, LMAN1, LMF2, LMO4, LPAR1, LPIN1, LRIG1, LRP1, LRP10, LRRC17,
LTBP1, LTBP2, LTBP4, LTBR, LUC7L3, LUM, LXN, LY6E, MAGED1, MAGED2, MAGED4, MAGED4B, MAN1A1, MAP1A, MAP1B, MAP4, MAPK10, MARCKS, MARCKSL1, MASP1, MAT2A, MATN2, MATR3, MEDAG, MEGF8,
MEIS1, MFAP4, MFSD1, MGST1, MICAL1, MIF, MKLN1, MLEC, MMD, MME, MMP14, MMP2, MRC2, MRGPRF, MTRNR2L8, MXD4, MXRA5, MXRA8, MYDGF, MYH11, MYLK, MYO1B, NABP1, NACA, NAP1L1,
NBL1, NFATC4, NFE2L2, NFIX, NIBAN2, NID1, NLGN2, NOMO2, NPEPPS, NPM1, NR1D1, NR1D2, NR2F1, NREP, NRP1, NT5E, NUCB1, NUCB2, NUFIP2, NUMA1, OAF, OAZ1, OGN, OGT, OLFML1,
OS9, P3H1, P3H3, P4HA2, P4HA3, P4HB, PABPC1, PAM, PAPPA, PBX1, PBXIP1, PC, PCDH18, PCDHGB7, PCDHGC3, PCMTD1, PCOLCE, PCSK2, PDE3B, PDE5A, PDE7B, PDGFRA, PDIA3, PDIA4, PDIA6,
PFKL, PGAM1, PGD, PGF, PGK1, PGRMC1, PGRMC2, PHLDA1, PHLDB1, PHLDB2, PIGT, PINK1, PKM, PLEKHA5, PLEKHO2, PLOD1, PLOD2, PLPP1, PLPP3, PLPPR2, PLTP, PLXDC2, PNRC2, PPA1, PPDPF,
PPP1CB, PPP1R3C, PPP2R1B, PPP3CA, PRDX2, PRDX4, PREPL, PRKACB, PRKAR1A, PRKCSH, PRPF8, PRRX1, PRUNE2, PSAP, PSIP1, PTGDS, PTGFR, PTGFRN, PTGS1, PTMS, PTOV1, PTPN13, PTPRN, PVR, PXDN,
QARS, QSOX1, RAB13, RAB8B, RABAC1, RACK1, RAP1B, RARRES1, RASL12, RASSF2, RBBP4, RBFOX2, RBM15B, RBMX, RCAN1, RCN1, RCN3, REEP5, REV3L, RFTN1, RGPD6, RHOQ, RIPOR3, RNASE4, RND3,
RNF10, ROBO1, ROR2, RP11-572P18, RPL10, RPL11, RPL13, RPL13A, RPL15, RPL18, RPL18A, RPL23A, RPL26, RPL28, RPL29, RPL3, RPL36A, RPL39, RPL4, RPL41, RPL5, RPL6, RPL7, RPL8, RPL9P8,
RPLP0, RPS11, RPS12, RPS13, RPS15, RPS15A, RPS18, RPS2, RPS24, RPS25, RPS26, RPS27, RPS27A, RPS2P5, RPS3A, RPS4X, RPS4Y1, RPS6, RPS6KA2, RPS8, RPSA, RRBP1, RSRP1, RTL8C, RTN3,
RUNX1T1, S100A4, SARAF, SAT1, SCARA5, SCARB2, SCD, SCFD1, SCN7A, SDC2, SDCBP, SDF4, SEC23A, SEC62, SELENBP1, SELENON, SELENOP, SEMA3C, SERINC1, SERPINF1, SERPING1, SESN3, SESTD1, SETD7, SF3B1,
SFRP1, SGCB, SH3BGRL, SH3BGRL3, SH3D19, SH3GLB1, SH3PXD2A, SIK2, SIRPA, SKP1, SLC25A6, SLC2A12, SLC35B2, SLC38A2, SLC39A7, SLC3A2, SLC44A1, SLC6A6, SLC7A11, SLC7A5, SLFN5, SMAD5, SMARCA1, SMARCA5, SMIM14,
SMPD1, SMPDL3A, SNAI2, SNED1, SNX2, SOX4, SP3, SPARC, SPATS2L, SPON1, SPON2, SPTAN1, SPTBN1, SPTSSA, SQSTM1, SREBF1, SRP9, SRPX, SRRM2, SSH2, SSR2, SST, ST3GAL1, STAT1, STAT3,
STC1, STK17A, STOM, STT3B, SULF1, SULF2, SURF4, SYNPO, SYPL1, TAGLN2, TBC1D16, TBC1D2B, TBC1D9B, TBL1XR1, TCEA1, TCF21, TFPI, TFPI2, TFRC, TGFB1, TGFBI, TGFBR1, TGFBR2, TGFBR3, TGM2,
THBS1, THSD4, THY1, TIMP1, TIMP3, TKT, TLCD2, TLE5, TM4SF1, TM9SF2, TM9SF3, TMED3, TMED5, TMED9, TMEM214, TMEM263, TMEM35A, TMEM45A, TMEM59, TMX3, TNC, TNFRSF21, TNPO1, TNRC18, TNS1,
TNXB, TOP2B, TPI1, TPM4, TPP1, TPT1, TRIM28, TRIM56, TRIOBP, TRPA1, TSPAN5, TTC28, TTC3, TTYH3, TUSC3, TWF1, TWIST2, TWSG1, TXN, TXNDC5, TXNIP, UBA1, UBE2E1, UBE2E3, UBE2H,
UBR4, UBR5, UPF1, UQCRB, USP22, USP24, USP34, VCAN, VMP1, VPS13B, VPS35, VSTM4, VWA5A, WARS1, WDR6, WIPI1, WLS, WNK1, WNT5A, WWTR1, YBX1, YBX3, YIPF3, YWHAQ, YWHAZ,
ZCCHC24, ZEB1, ZEB2, ZFR, ZMYM2, ZNF322, ZNF532

Down-regulated or lower (712):
APPL2, ATP8B1, HLA-C, ACAN, NACA, COL6A1, SSH1, RPL41, CDC42EP3, SMURF2, KCTD10, ARHGAP23, GPNMB, MSN, PTMA, JAM2, CHRM2, EIF5A, HSPA9, RPL36A, FADS3, MORF4L1, TXNRD1, EIF1, GRIA1,
RPL23, PKDCC, NR4A1, RPL37, UBB, RPL27, SZRD1, FARP1, ANXA6, IL32, HEBP1, JAK1, ADAMTS1, PODN, WSB1, TPM1, DYNLL1, MT-ND5, CD99, ZNF106, PLAT, HINT1, MTRNR2L12, CLIC1, PDGFRB,
PKD2, POLR2L, SPCS3, ACTB, RPS15, CEMIP, GNAS, FHOD3, EXT1, S100A16, VCL, GNPTAB, PLCD3, MTATP6P1, PLXNA1, LARS1, PRNP, ARHGAP29, GPC1, NNMT, NFE2L1, RRBP1, SRRM2, LMCD1, MYOF,
CTSK, RAD23B, TSC22D1, RPL37A, SRSF6, LRRFIP1, ELN, RPL28, CTTN, LTBP2, HSP90AB1, PCYOX1, C1R, PDE5A, TRNP1, FOXO3, MT-ND3, CNN2, ANXA1, MT-CO1, PDLIM7, RPL18A, COL12A1, CAPN2, THBS2,
CD9, PFN1, CALR, MT2A, CYTH3, ARPC1B, TXLNA, SLC40A1, SLC16A3, RAB3B, MT-CYB, XPOT, RPS17, SELENOP, PPP1R15A, IGFBP3, ATXN10, HLA-E, TPD52L1, OAZ1, RPL18, RPS7, EPB41L2, SLC4A7, IL6,
HYCC1, ACTN1, AXL, RDH10, RANGAP1, C3, PLIN3, CALM2, SLC20A2, GOLGA3, MAMDC2, OPTN, ITPR3, CTSC, PLS3, GABARAPL1, DRAM1, SLIT3, FOSL1, PRDX6, FRMD6, PRSS23, TMEM43, RHOC, RGMB,
MMP1, DPP4, YWHAB, CORO1C, MPRIP, DLC1, NLRP1, KIF13A, EMP1, HSPG2, ADM, FOS, MAP1B, ZMIZ1, EEF1A1, ALCAM, RPS27A, NUCLEOLIN, MARS1, IFIT3, NIBAN2, SOD2, DCTN1, MAP2K3, HSPB6,
SGK1, CDV3, MYL6, RUNX1, ESYT1, MIDN, TGM2, PHTF2, CDKN1A, TPT1, LRP10, PEA15, RPS28, SOCS3, SERPINE2, IL6ST, USP53, ATP13A3, PKN1, CRIM1, FHL1, UBC, LGALS1, LGALS3BP, NR2F2,
CAMK2N1, ATP6V0C, MTSS2, CD151, LAMA2, AP2M1, LTBP4, S100A10, GPRC5A, DDB1, MYL9, TMEM47, ADD1, PIEZO1, OSBPL8, HERPUD1, ERGIC1, HYOU1, ASPN, ARMC9, RPL35, RPL12, PRRC2A, OXTR, PRSS35,
PRKCA, TRAM1, TEAD1, PLXNB2, HLA-A, PDE4DIP, ADGRA2, SERPINE1, SARS1, PTMS, BTF3, CITED2, LDHA, RPS9, EMILIN1, MT-CO2, CRYAB, KLF6, MAP7D1, EIF4G1, TNRC18, TRIP6, HLA-B, TLN1, ARF6,
H3-3B, ATP8B2, ZYX, PKD1, EHD2, CCN2, NOTCH2, MSRB3, RPL30, DUSP5, SPARC, MYO10, HDLBP, MAP3K7CL, EPRS1, DAB2, RPS19, RAC1, CLU, PTX3, LMO7, PRPS1, SHC1, MTCH1, RAN,
SLC9A7, ADCY9, GJA1, CLIC4, CNN3, LAMC1, RAI14, PDXK, FN1, CHPF2, CSNK1E, NCOR2, IER2, MYL12A, MGP, LOXL2, TNS3, HTRA1, FZD7, GAS6, CAV1, TNIP1, NDST1, APP, SEC61A1,
MGAT4B, SFRP4, NTN4, MPZL1, RPL24, ACTN4, CYBRD1, CAVIN1, ATF4, ITGA7, PSG5, HNRNPL, HSPA5, BCL2L1, LTBP3, ANXA11, PTGS2, CCL2, TUBA1C, CDIPT, MYO9B, EFEMP1, SNHG32, ZDHHC7, PFKP,
BSG, LSS, ISCU, LMNA, CREB3L1, MACF1, MFAP5, PLEKHM2, RPL31, RPL21, AMOTL2, KIF1C, MT-ND4, RPL5, NPM1, ALDH1L2, RPL17, PRSS12, KLF4, ZFP36L1, MYL12B, CCNL1, S100A11, FLNA, TUBB,
RPLP2, TMSB4X, GLS, TNXB, ZFP36, ARF4, FST, SERINC2, SUN1, ITGA3, CALM1, DSTN, SURF4, MYH9, UGCG, F2R, PAMR1, RPS18, MTCO1P12, CBX6, LOXL1, SLC2A1, ANXA5, C1orf198, DDAH1,
STAT1, PALM2AKAP2, RECK, SNX18, SCN9A, ARF1, NFASC, RPL27A, HSP90AA1, TMSB10, LAP3, CALD1, EIF2S2, RPL9, TRIM8, ZNF703, F2RL2, MGAT5, CPED1, PSAT1, THBS1, PGAM1, GNAI2, FTH1, RPL7A,
DEPP1, FBN2, EEF2, RPS6, IER5, RAB5C, LHFPL6, SEL1L, LOX, CALM3, NFIC, SORBS3, WDR1, RPL19, RPL13A, ITGBL1, CALCOCO1, MGAT1, STEAP3, IRF2BPL, MT-ND6, GREM1, TNFRSF11B, IER3, RPS10,
CAPNS1, FUS, IGFBP6, ZC3H7B, IRS1, SLC25A6, ANXA4, ATF5, NT5C2, TPM3, HEG1, YWHAE, CCDC85B, SECTM1, SEMA5A, RPS3, BCL9L, CAP1, CSTB, BCAT1, EPAS1, ACTR2, MYO1D, ITGA11, PTBP1,
PTK7, GDF15, TMEM119, TPM4, TACC1, RBMS1, RPL10, CD63, STAT2, ADAMTSL4, GPC6, COL6A2, FAM3C, PTGIS, SRSF3, ADGRD1, RRAS2, PARVA, PTTG1IP, TRAM2, IGF2, PIK3IP1, CFL1, FKBP8, MGLL,
SERPING1, TSPAN4, TOMM7, SMAD3, CD44, RPS24, TPM2, PCSK7, TAX1BP3, ZFP36L2, RPS16, HSPA8, AP3D1, ARL4C, PACS1, JUNB, MYADM, MXD4, ANKRD13A, IRAG1, RPL9P8, AKAP12, PLEC, UCHL1, CDH6,
COTL1, MYH10, TRAK1, SEMA3C, HNRNPC, RPLP1, TUBA1A, GARS1, TAGLN, PLBD2, SOD3, MYC, PSG4, FASN, GLRX, ACTA2, DHRS3, CLIP1, RNH1, EIF3C, GADD45A, DUSP1, TXNIP, CDH11, CCPG1,
SERPINH1, PDZRN3, RAB7A, ANO1, MICAL2, ADAMTS7, HP1BP3, COL1A1, MAP4, NEXN, MT-ND2, PEAK1, TAX1BP1, TWIST2, ARHGDIA, PPL, SERPINB2, SLC44A2, ACTG1, PFN2, AL513122, AHNAK2, STC2, PDLIM2, RPS23,
FOSL2, TRIM22, POSTN, IARS1, KLF10, MN1, SRF, FGF5, B2M, IGFBP7, TMTC1, ARPC2, SVEP1, CCN1, FKBP9, KHSRP, C1S, EGR1, AEBP1, ATP2A2, RBM3, PPIA, TBX2, CCND1, RHOBTB3,
RPL3, CIC, PLPP3, ECM2, S100A6, JUND, GASK1B, MDGA1, ERRFI1, SDC3, GSN, ATP9A, PPP1R15B, HNRNPA2B1, NFIX, DMPK, MT-ATP6, TP53I11, LRRN4CL, INF2, MTHFD1L, PALLD, TRIO, RPL7, SEC31A,
PCOLCE2, PXDN, STING1, RPL22, CFB, BLTP2, RRAS, ALDOA, EIF5B, F3, TCEA1, ATP2B4, COL15A1, MXRA7, HMGA1, HDAC5, RPS6KA2, NIBAN1, RTN4, PTN, TUBA1B, PPP2R1A, LDLR, SORT1, MT-ND4L,
RPS14, HNRNPDL, HSPB1, PAPSS2, RERE, TUBB6, SLC38A2, UACA, HERC2P2, TGFBR2, SOD1, CAPN1, RPL8, CCDC80, FBLN5, DAG1, MCL1, PHGDH, RHOB, SH3BP4, TUBB4B, DDX5, PRELP, ANGPTL2, DNAJB1,
MAFF, IRAK1, ANKRD28, MYO1C, AC090094, C12orf75, LASP1, VIM, TNFRSF12A, ATN1, HBA2, TMBIM1, SF1, RPL35A, MFGE8, TIMP2, PSMA5, AC138969, VGLL3, DRAP1, PKD1P1, IFITM3, GPX4, DDX3X, LUM,
CYB5R3, QSOX1, PKM, HNRNPK, H1-0, EHD1, ANXA2, RPS20, EVC, SREBF2, EIF4H, APLP2, TSPAN3, LBH, ASAP1, ADAMTS8, NDRG1, CSRP1, ADAMTSL1, RHOA, CTNNAL1, SDC4, IFI6, ENO1, RPS2,
NFKBIZ, ADAMTS12, MT-CO3, MTCL1, RPL13, ARID5B, ZFAND5, MAT2A, PIM1, MT-ATP8, SRSF5, MT-ND1
